Imiquimod (hydrochloride)_HCT15
Homo sapiens, Harmonizome dataset Tahoe Therapeutics Tahoe 100M Perturbation Atlas

Imiquimod (hydrochloride) perturbation in HCT15 cell line (Tahoe Therapeutics)

Set type: drug perturbation
Association: gene-drug perturbation associations by differential expression of gene following drug perturbation
Measurement: gene expression by RNA-seq

Increased expression (100):
- AHNAK (AHNAK nucleoprotein)
- DSCAM (DS cell adhesion molecule)
- ERRFI1 (ERBB receptor feedback inhibitor 1)
- PRELID2 (PRELI domain containing 2)
- GBE1 (1,4-alpha-glucan branching enzyme 1)
- MYH9 (myosin heavy chain 9)
- TBC1D22A (TBC1 domain family member 22A)
- EEF2 (eukaryotic translation elongation factor 2)
- FAT1 (FAT atypical cadherin 1)
- HDLBP (high density lipoprotein binding protein)
- CTNND1 (catenin delta 1)
- IMMP2L (inner mitochondrial membrane peptidase subunit 2)
- KDM4C (lysine demethylase 4C)
- PJA2 (praja ring finger ubiquitin ligase 2)
- DYNC1H1 (dynein cytoplasmic 1 heavy chain 1)
- RPL3 (ribosomal protein L3)
- MBD5 (methyl-CpG binding domain protein 5)
- TMTC2 (transmembrane O-mannosyltransferase targeting cadherins 2)
- NDRG1 (N-myc downstream regulated 1)
- AGAP1 (ArfGAP with GTPase domain, ankyrin repeat and PH domain 1)
- EZR (ezrin)
- ZNF638 (zinc finger protein 638)
- YEATS2 (YEATS domain containing 2)
- LRBA (LPS responsive beige-like anchor protein)
- TXNRD1 (thioredoxin reductase 1)
- RBM39 (RNA binding motif protein 39)
- LOC112694756 (uncharaterized LOC112694756)
- COPA (coat protein complex I subunit alpha)
- SPTBN1 (spectrin beta, non-erythrocytic 1)
- CLTC (clathrin heavy chain)
- ZFC3H1 (zinc finger C3H1-type containing)
- TM9SF3 (transmembrane 9 superfamily member 3)
- ZNF654 (zinc finger protein 654)
- NFAT5 (nuclear factor of activated T cells 5)
- ARCN1 (archain 1 coat protein complex I subunit delta)
- ACTN4 (actinin alpha 4)
- MCL1 (MCL1 apoptosis regulator, BCL2 family member)
- PATJ (PATJ crumbs cell polarity complex component)
- MARCHF6 (membrane associated ring-CH-type finger 6)
- YME1L1 (YME1 like 1 ATPase)
- FHIP1A (FHF complex subunit HOOK interacting protein 1A)
- ZC3H11A (zinc finger CCCH-type containing 11A)
- SMG1 (SMG1 nonsense mediated mRNA decay associated PI3K related kinase)
- NPM1 (nucleophosmin 1)
- GOLGB1 (golgin B1)
- SCARB1 (scavenger receptor class B member 1)
- ATXN1 (ataxin 1)
- ZNF292 (zinc finger protein 292)
- AFF4 (ALF transcription elongation factor 4)
- ADGRG6 (adhesion G protein-coupled receptor G6)
- VCL (vinculin)
- EP300 (EP300 lysine acetyltransferase)
- PARP4 (poly(ADP-ribose) polymerase family member 4)
- PCM1 (pericentriolar material 1)
- MINDY2 (MINDY lysine 48 deubiquitinase 2)
- CSDE1 (cold shock domain containing E1)
- NF1 (neurofibromin 1)
- TPM4 (tropomyosin 4)
- FXR1 (FMR1 autosomal homolog 1)
- SBF2 (SET binding factor 2)
- ARF4 (ARF GTPase 4)
- SPRED2 (sprouty related EVH1 domain containing 2)
- HELZ (helicase with zinc finger)
- YWHAZ (tyrosine 3-monooxygenase/tryptophan 5-monooxygenase activation protein zeta)
- HSP90AB1 (heat shock protein 90 alpha family class B member 1)
- PFKP (phosphofructokinase, platelet)
- TNFRSF10B (TNF receptor superfamily member 10b)
- PLAUR (plasminogen activator, urokinase receptor)
- WDR26 (WD repeat domain 26)
- SON (SON DNA and RNA binding protein)
- SERPINB1 (serpin family B member 1)
- SETD5 (SET domain containing 5)
- WAC (WW domain containing adaptor with coiled-coil)
- KLF6 (KLF transcription factor 6)
- PHC3 (polyhomeotic homolog 3)
- PAPOLA (poly(A) polymerase alpha)
- APLP2 (amyloid beta precursor like protein 2)
- RPL4 (ribosomal protein L4)
- CSNK1A1 (casein kinase 1 alpha 1)
- STRN3 (striatin 3)
- WDFY3 (WD repeat and FYVE domain containing 3)
- FNBP4 (formin binding protein 4)
- KMT2C (lysine methyltransferase 2C)
- MED13 (mediator complex subunit 13)
- VMP1 (vacuole membrane protein 1)
- ANXA2 (annexin A2)
- TOR1AIP2 (torsin 1A interacting protein 2)
- GNAI3 (G protein subunit alpha i3)
- SEC31A (SEC31 homolog A, COPII component)
- MLLT10 (MLLT10 histone lysine methyltransferase DOT1L cofactor)
- ICAM1 (intercellular adhesion molecule 1)
- PAN3 (poly(A) specific ribonuclease subunit PAN3)
- GOLGA2 (golgin A2)
- CDC42BPA (CDC42 binding protein kinase alpha)
- SHB (SH2 domain containing adaptor protein B)
- CDK19 (cyclin dependent kinase 19)
- UBAP2L (ubiquitin associated protein 2 like)
- ARHGEF12 (Rho guanine nucleotide exchange factor 12)
- ATM (ATM serine/threonine kinase)
- MAP3K2 (mitogen-activated protein kinase kinase kinase 2)

Decreased expression (100):
PTMA HSP90AA1 RPS6 TMSB10 TPT1 RPS8 HSP90B1 RPL35A FTL POTEF RPL37A RPLP1 RPS19 ACTG1 RPS25 RPL34 RPS17 RPLP2 LDHB RPL31 RPL23 RPL11 RPS13 RPS29 RPL36
RPS15 HLA-B RPL5 NAP1L1 B2M RPS10 HSPD1 RPL26 S100A10 GAPDH RPS24 RPL28 SMC4 RPS14 RPL19 S100A9 EIF5B RPL12 VEGFA RPL7A RPS16 RPL37 GNAS HLA-A KTN1
RPL38 RPS3 RPS11 RPL32 RPS27 HMGB1 HILPDA RPS21 PDIA3 VIM HSPH1 NUCKS1 RPS20 MORF4L2 RPLP0 WWOX RPS2 YBX1 KPNB1 RPL27 FOSB PABPC1 S100A6 LMNA TUBA1B
CCND1 DNAJA1 RPL9 PFN1 SRPK2 IFITM3 SMC3 COX4I1 PKM TUBB4B PA2G4 RPS27A CEMIP2 FBL CBX3 LRRC23 ENO2 GMDS RPS12 PRDX2 MIDN RAN NUFIP2 HMGA2 ERC2
